Ambenonium
Homo sapiens, Enrichr library LINCS L1000 Chem Pert Consensus Sigs

Set type: genes differentially expressed after treatment with a drug or compound
Resource: https://maayanlab.cloud/sigcom-lincs/#/Download

Up-regulated or higher (246):
ACOT9, ADD3, ADGRG1, ADGRL2, ADH1B, ADM, AGTR1, AHNAK, AHSP, AKR1C3, ALDOB, ALOX5, AMZ2, APOL1, ARAP2, ARNT2, ASPN, ASS1, ATP11B, ATP2B1, BECN1, BNIP3, BRD8, BTG3, CA12,
CACYBP, CADM1, CAND1, CAPN3, CBX3, CCN5, CCNA1, CCNB2, CCND2, CD8A, CDC16, CDH1, CDK14, CEBPD, CELSR2, CEMIP2, CFB, CFD, CHN1, CHP1, CKS2, CLPX, COA3, COG7, COL10A1,
COL11A1, COL5A2, COPS7A, CPS1, CRKL, CTH, CXCL14, CYB5A, CYP1B1, CYP4B1, DDX42, DEFA5, DEFA6, DEFB1, DHRS11, DNPH1, DNTT, DPEP1, DPM3, DPT, DUT, E2F2, ECPAS, EDNRB, EGFL6,
ENGASE, F13A1, FABP1, FABP4, FAM8A1, FAP, FARP1, FBLN1, FGFR3, FKBP10, FLRT3, FOLR1, FST, FXYD2, FXYD3, FZD1, GALNT1, GALNT11, GALNT12, GALNT3, GAS6, GATA3, GBP1, GGH, GMNN,
GMPR, GPC3, GPM6B, GPRC5A, GPRC5B, GPX1, GRB7, GSDMB, HILPDA, HIRA, HLA-DQA1, HMGB2, HMGCS1, HMGN3, HMGN4, HNRNPA3, HSD11B2, HSDL2, HSPA4, IGF1, IL17RB, IRS2, KCNS3, KDM3A, KRT20,
LAMB1, LEF1, LGALS3, LMO4, LTBP1, LYST, MAMLD1, MBD2, MCM3AP, MECOM, MED24, MEIS2, MFAP4, MKNK2, MME, MRPL40, MST1, MTCL1, MUC5AC, MXRA5, MYB, MYH10, NBL1, NEDD9, NEO1,
NMT1, NPRL2, NR3C1, NRN1, NTAN1, NTS, OFD1, ORC1, P4HTM, PARP8, PCK1, PDGFRL, PGAP3, PGBD5, PIR, PLA2G4A, PLEKHA5, PLIN2, PLXNB1, PON2, PPARG, PPOX, PRAME, PRPF4, PSMD4,
RAD23B, RAD51C, RBBP6, RBBP8, RBM15B, RCN1, REG1A, REG3A, RETREG2, RND3, RNF128, RNF167, RRN3, RRP8, SATB2, SCAND1, SCD5, SCGB1D2, SCO2, SCUBE2, SEMA3B, SEMA5A, SERPINI1, SKAP2, SLBP,
SLC16A5, SLC1A1, SLC27A2, SLC38A10, SLC6A8, SLC7A1, SMC1A, SMYD2, SPATS2L, SPEN, SPINK1, SPR, SPTAN1, SRRM2, STOM, SULT1C2, SYNE2, TBC1D9, TCF12, TJP2, TLK2, TMEM176A, TMPRSS3, TNFAIP2, TPD52L2,
TSPAN4, TST, UBAP2, UBE2E1, UBE3A, UBE3C, UGCG, UMOD, USP14, VAMP1, VEGFA, VTCN1, WT1, XPNPEP1, YBX3, ZDHHC11, ZFAND5, ZIC1, ZMYM2, ZNF106, ZNF512B

Down-regulated or lower (248):
CHST15, PLPP2, CFAP20, MAGEA12, SYT1, SORBS2, HBB, GPR183, PDE4B, ADGRF5, CD53, FADS2, TBXAS1, GALNT6, NFATC1, SUPV3L1, EPHX1, SELENOT, TFPI2, SPRED2, COLEC11, TGFB1, FN1, AMPD3, PLAAT3,
MGP, GPX3, HOXC10, MT1E, NKX2-2, MBNL2, IL6ST, RGS5, NAT1, LYZ, CLEC2B, SCG5, LY6D, HS3ST1, HLA-DRA, TIPARP, NPTX2, LAPTM4B, PRKACB, MYLK, CALML5, ARPC1B, TNFRSF17, TSPYL5, LDOC1,
GSTA4, LPIN1, BEX1, UCHL1, CSF2RB, MUC4, PXDN, HOXB2, GNAI1, ACTN4, UFM1, ETFB, MAB21L1, PPIF, SNAP25, RRS1, TMSB15A, CP, CLC, RUBCNL, SEL1L3, FABP7, HMOX1, TBC1D31, HLA-DRB1,
IGFBP5, C2CD2, SLC30A1, SCG2, RUNX3, PRKCB, CYP26B1, DIPK1A, RHOA, CCR1, IL13RA2, AMIGO2, MCOLN1, IL18, IL1R2, EEF1A2, HOPX, SPINT2, CD9, UBE3B, DSTN, TSPAN13, LOXL2, UCP2, RNASE1,
RTN1, DUSP11, SYNJ2, ZMAT3, BACE2, MALL, CCN2, SLC2A1, CTSZ, ACTB, ABLIM1, NUCKS1, EIF3K, EREG, TIMP1, STAT3, BAD, CTSB, STXBP2, FLG, CALR, SELENOW, ALDH1A1, GRB14, CD163,
BBX, COL9A3, BCL3, ALOX5AP, TF, CDA, IFNGR1, MUC5B, MAPKAPK2, MT1HL1, PI3, TFPI, SLC26A2, GLTP, PLAC8, FXYD5, ARHGDIB, PGF, AZGP1, EMP3, RBP1, SFRP1, CEBPB, MT2A, NR0B1,
CSTA, CNOT7, PLEKHM1, LMO2, OAT, NDRG4, PSD3, CD93, TMEM14A, CLDND1, PSMD10, CSNK1A1, CLCA2, PRDX1, ENPP2, HELLS, PLEKHB1, YTHDF1, MT1H, TMEM45A, BGN, TFEC, LAPTM5, STAR, TNFAIP8,
SERPINB2, DOCK10, RARRES1, ZNF185, HSPB8, ZDHHC13, KLHL9, S100A8, SPARCL1, SYNM, FRZB, KDELR1, F2R, CRK, HPCAL1, RGS10, PRKCZ, RELB, AXL, CSNK1E, CEACAM6, OLFML2A, JAM3, APOD, LITAF,
MMP9, PUF60, PGAM1, SLC38A1, TBCB, GIMAP6, TFAP2C, CD200, DUSP5, LBH, RGS2, PLAAT4, ADORA2B, PLIN3, G6PD, ADI1, ATP6V0D1, SDC4, DNAJB6, LEPROTL1, BEX4, JPT2, DLK1, MT1X, PRNP,
ST18, NXPE3, CYB561, MTUS1, VWF, CXCL2, PROM1, CD69, SH2B3, DOCK2, IMPA2, ENO1, ZFP36, JUND, ABHD6, PRKAR2B, SLC46A3, IGFBP4, COXFA4L2, RFTN1, SPINK2, LSM5, ITGB2
